Gene set: LJP006 SKBR3 24H-NVP-TAE684-10
Species: Homo sapiens
Database: Enrichr library LINCS L1000 Chem Pert
Set type: genes differentially expressed after treatment with a drug or compound
Resource: https://clue.io/

Up-regulated or higher (154):
ABAT, ACKR3, AHSG, AMPD3, AP3D1, APOA1, APOA2, APOB, AREG, AZGP1, BASP1, BCL2A1, BHLHE40, BHMT2, BIRC2, BIRC3, BNIP3, BRD4, C2CD2, CALCA, CBR3, CCL20, CD55, CDA, CEMIP2,
CFB, CGA, CKAP4, COCH, COL9A2, CTSL, CXCL10, CYLD, DDX21, DHDDS, DNAJB9, DUSP1, DUSP4, DUSP5, ECPAS, EIF2AK3, EIF5A, EMP3, ESR1, FADS1, FAM13A, FBN2, FGA, FGB, FGG,
FTH1, FZD5, GBP1, GCH1, GLRX, GPC3, H2AC6, H2BC12, H2BC5, HMGCS1, HMOX1, HTATIP2, ICAM1, IFITM1, IL32, IRF1, IRS2, ISG20, JMJD6, KDELR2, KYNU, LPGAT1, LRRC8D, MAN2B1, MBNL2,
ME1, MGLL, MIR22HG, NAV2, NEDD4L, NFIL3, NID1, NR3C1, NR4A2, NRIP1, NUCB2, ORC1, PARP12, PDZK1, PEG3, PIP, PKP2, PLIN2, PLPP3, POLR1D, PON3, POSTN, PRDX2, PRRC2C, PSMB8,
PTP4A1, PYGL, QPRT, RAB9A, RAP1GAP, RBM47, RBM6, RCN1, RELB, RHOBTB3, RPL31, RSL1D1, SAT1, SEC24A, SEC62, SERPIND1, SIK1, SLC26A2, SLC2A6, SLC5A3, SMIM7, SOD2, SPEN, SPRY4, SPTSSA,
SQSTM1, SRRM2, STC1, STK26, TAP1, TCIM, TENT5A, TFF1, TICAM1, TKTL1, TMEM45A, TNFAIP3, TNFAIP8, TNIP1, TNPO1, TSPAN6, TSPAN7, TSPAN8, TUBB2A, TUBB2B, UBXN4, UGDH, USP3, WDR45, WFDC2,
XIST, ZC3H15, ZNF331, ZNF91

Down-regulated or lower (140):
- FGFR3 (fibroblast growth factor receptor 3)
- TACSTD2 (tumor associated calcium signal transducer 2)
- BIRC5 (baculoviral IAP repeat containing 5)
- GPM6B (glycoprotein M6B)
- CDK1 (cyclin dependent kinase 1)
- ID1 (inhibitor of DNA binding 1)
- KRT6A (keratin 6A)
- MCM6 (minichromosome maintenance complex component 6)
- CAMK2N1 (calcium/calmodulin dependent protein kinase II inhibitor 1)
- SLC2A4RG (SLC2A4 regulator)
- FOXG1 (forkhead box G1)
- KLK10 (kallikrein related peptidase 10)
- TOP2A (DNA topoisomerase II alpha)
- EGR3 (early growth response 3)
- LY6D (lymphocyte antigen 6 family member D)
- SMARCD2 (SWI/SNF related BAF chromatin remodeling complex subunit D2)
- VTCN1 (V-set domain containing T cell activation inhibitor 1)
- IDH2 (isocitrate dehydrogenase (NADP(+)) 2)
- PCNA (proliferating cell nuclear antigen)
- RAB31 (RAB31, member RAS oncogene family)
- JPT1 (Jupiter microtubule associated homolog 1)
- KRT13 (keratin 13)
- C6orf62 (chromosome 6 open reading frame 62)
- CDKN2C (cyclin dependent kinase inhibitor 2C)
- MYBL2 (MYB proto-oncogene like 2)
- VGLL1 (vestigial like family member 1)
- ITGB3BP (integrin subunit beta 3 binding protein)
- KIF20A (kinesin family member 20A)
- PTGDS (prostaglandin D2 synthase)
- KLHDC3 (kelch domain containing 3)
- NMU (neuromedin U)
- AURKB (aurora kinase B)
- MCM4 (minichromosome maintenance complex component 4)
- S100A9 (S100 calcium binding protein A9)
- PSIP1 (PC4 and SRSF1 interacting protein 1)
- MSH2 (mutS homolog 2)
- MKI67 (marker of proliferation Ki-67)
- KRT4 (keratin 4)
- THYN1 (thymocyte nuclear protein 1)
- GALE (UDP-galactose-4-epimerase)
- EFEMP1 (EGF-like fibulin extracellular matrix protein 1)
- GABRP (gamma-aminobutyric acid type A receptor subunit pi)
- NUSAP1 (nucleolar and spindle associated protein 1)
- MMP11 (matrix metallopeptidase 11)
- DHFR (dihydrofolate reductase)
- TMPO (thymopoietin)
- NUDT1 (nudix hydrolase 1)
- TRIM2 (tripartite motif containing 2)
- GPM6A (glycoprotein M6A)
- PXDN (peroxidasin)
- CIRBP (cold inducible RNA binding protein)
- PEA15 (proliferation and apoptosis adaptor protein 15)
- EFHD1 (EF-hand domain family member D1)
- RPA3 (replication protein A3)
- TP63 (tumor protein p63)
- LIG1 (DNA ligase 1)
- FCER1A (Fc epsilon receptor Ia)
- SRSF6 (serine and arginine rich splicing factor 6)
- PGRMC1 (progesterone receptor membrane component 1)
- ZWINT (ZW10 interacting kinetochore protein)
- CRABP2 (cellular retinoic acid binding protein 2)
- POLE2 (DNA polymerase epsilon 2, accessory subunit)
- RRM2 (ribonucleotide reductase regulatory subunit M2)
- MELK (maternal embryonic leucine zipper kinase)
- TMEM14A (transmembrane protein 14A)
- HMGB2 (high mobility group box 2)
- KRT15 (keratin 15)
- S100A7 (S100 calcium binding protein A7)
- STMN1 (stathmin 1)
- MCM2 (minichromosome maintenance complex component 2)
- TMSB15A (thymosin beta 15A)
- ATAD2 (ATPase family AAA domain containing 2)
- NCAPG2 (non-SMC condensin II complex subunit G2)
- CSTA (cystatin A)
- UNG (uracil DNA glycosylase)
- CPA3 (carboxypeptidase A3)
- CFH (complement factor H)
- ERMP1 (endoplasmic reticulum metallopeptidase 1)
- NR2F2 (nuclear receptor subfamily 2 group F member 2)
- NET1 (neuroepithelial cell transforming 1)
- RRM1 (ribonucleotide reductase catalytic subunit M1)
- S100A8 (S100 calcium binding protein A8)
- SERPINB3 (serpin family B member 3)
- TRIM29 (tripartite motif containing 29)
- SDC2 (syndecan 2)
- TYMS (thymidylate synthetase)
- DLGAP5 (DLG associated protein 5)
- CCNA2 (cyclin A2)
- EMP1 (epithelial membrane protein 1)
- CENPU (centromere protein U)
- IL1R2 (interleukin 1 receptor type 2)
- TK1 (thymidine kinase 1)
- RGS4 (regulator of G protein signaling 4)
- ENPP2 (ectonucleotide pyrophosphatase/phosphodiesterase 2)
- SERPINE1 (serpin family E member 1)
- MYBL1 (MYB proto-oncogene like 1)
- PCLAF (PCNA clamp associated factor)
- FANCI (FA complementation group I)
- DEPP1 (DEPP autophagy regulator 1)
- TP53 (tumor protein p53)
- JCHAIN (joining chain of multimeric IgA and IgM)
- NEK2 (NIMA related kinase 2)
- FABP4 (fatty acid binding protein 4)
- CLCA2 (chloride channel accessory 2)
- SMC4 (structural maintenance of chromosomes 4)
- RACGAP1 (Rac GTPase activating protein 1)
- SDC1 (syndecan 1)
- KRT6B (keratin 6B)
- GZMB (granzyme B)
- PRKCD (protein kinase C delta)
- RGS13 (regulator of G protein signaling 13)
- RAB25 (RAB25, member RAS oncogene family)
- CST6 (cystatin E/M)
- ENC1 (ectodermal-neural cortex 1)
- PRC1 (protein regulator of cytokinesis 1)
- EMP2 (epithelial membrane protein 2)
- PHGDH (phosphoglycerate dehydrogenase)
- KRT5 (keratin 5)
- TFDP1 (transcription factor Dp-1)
- COL1A1 (collagen type I alpha 1 chain)
- SPC25 (SPC25 component of NDC80 kinetochore complex)
- KRT14 (keratin 14)
- H2AZ2 (H2A.Z variant histone 2)
- SERPINB5 (serpin family B member 5)
- S100A2 (S100 calcium binding protein A2)
- NDRG2 (NDRG family member 2)
- CEP55 (centrosomal protein 55)
- PCCB (propionyl-CoA carboxylase subunit beta)
- DUT (deoxyuridine triphosphatase)
- GINS2 (GINS complex subunit 2)
- KLK6 (kallikrein related peptidase 6)
- CPNE3 (copine 3)
- PAPSS1 (3'-phosphoadenosine 5'-phosphosulfate synthase 1)
- CLIC3 (CLIC family member 3)
- GSN (gelsolin)
- WNT5A (Wnt family member 5A)
- LEPR (leptin receptor)
- LRRC17 (leucine rich repeat containing 17)
- HADH (hydroxyacyl-CoA dehydrogenase)
- DCK (deoxycytidine kinase)
